ZNF565
Homo sapiens, CM4AI KOLF21J CRISPRi Gene Perturbation Atlas, Harmonizome

Up-regulated genes (210):
A3GALT2 ACOT12 ADAMDEC1 AIPL1 ALAS2 ALLC ALOX15B ANXA11 AOPEP APELA ARL14EP ARMC2 ATP11A AVPR1B BICD2 BPIFC BRF2 BSND C1orf162 C22orf39 C8orf48 C8orf89 CA5A CAPN8 CASP3
CCDC42 CCL5 CCNL2 CD79A CD8A CDHR5 CDKN2A CEACAM1 CERS4 CFAP276 CFHR3 CNOT7 CPNE5 CRB1 CRYBB3 CTAGE9 CTRB1 CTXN2 CYSLTR1 DAPK3 DBX2 DDAH1 DHRS7B DMAC1 DTWD1
EFHD1 FAM221B FBXO39 FCN1 FOLR1 FRMD7 GATA2 GBX1 GH2 GJA10 GLUD2 GOLGA6C GPD2 GPR107 GPR78 GRB7 GRM5 H2AP H3-4 H3C3 HAL HAMP HAS1 HAVCR1 HDAC9
HES3 HMCN1 HRH4 HSPB2 HTR4 HTR6 HYKK IL12B IL17F IL17REL IL18R1 IL1R2 IL1RN IL27 IL5 IMPG2 ITGAM KAZALD1 KICS2 KISS1 KLB KLF4 KMO KRT40 LCMT1
LCN1 LHCGR LRRC14B LRRC31 LSP1 MARCHF1 MAS1 MBTD1 MGAM2 MISP3 MMP13 MOS MS4A4E MSTO1 MTNR1B MYO1G MYOT MYZAP NAA11 NOBOX NR1H4 NTN5 NXPH4 OR2AG1 OR52H1
P2RY8 PAX8 PCDHB10 PCDHB9 PCDHGA12 PCDHGB4 PDCD1 PDZRN4 PGAM4 PIPOX PKDREJ PRAM1 PRDM1 PRDM7 PRICKLE4 PRM1 PRR35 PRRC2B PRRC2C PTGR1 PYDC5 RBMS2 RGS4 RLN3 ROPN1B
RPH3A RPRD1A RPS27A RSPH10B RTN4RL1 S100G SACK1A SEC14L3 SF3B4 SFRP4 SFXN3 SH2D3C SHCBP1L SIGLEC15 SLA2 SLAMF6 SLC20A2 SLC22A16 SLC22A8 SLC25A52 SLC30A4 SLC38A8 SLC39A5 SLC6A17 SLC7A9
SLC9C2 SMAD4 SMIM40 SNPH SP100 SPATC1L SPDYE21 SPHK1 SRGN STAP1 STEAP4 TAF7L TBX21 TDRD10 TEKT2 TEKTL1 TMEM179 TMEM235 TMEM271 TMEM31 TNC TNFRSF13B TNFRSF19 TNR TPK1
TPSD1 TRIB2 YY2 ZAP70 ZIK1 ZNF385A ZNF816 ZNF831 ZNF843 ZNF98
